# Prox1 Lens knockout GSE69940

Organism: Mus musculus
Source: Enrichr library RNA-Seq Disease Gene and Drug Signatures from GEO
Set type: genes differentially expressed between conditions of a GEO RNA-seq study
Resource: http://www.ncbi.nlm.nih.gov/geo/

Up-regulated or higher (497):
Rpsa-ps10, Hnrnpul2, Snrnp70, Hnrnph1, Prpf19, Pcbp1, H1f0, Ptma, Rpl13a, Sema3a, Srrm2, Mlec, Gm8355, Arglu1, Tenm3, Cdc42, Maged2, Cdh1, Rps9, Ddx6, Rpl6, Eif4b, Ptbp1, Hdac2, Celf1,
Wdr6, Slit2, Hmgn2, Rpl21, Skp1, Rpl19, Hmgb2, mt-Nd2, Rps27a, Peg3, Cryab, Cbx1, Mrfap1, Ywhae, Nrep, Gm5641, Tnc, Ddx17, Sox4, Antxr1, Ppp2r1a, Kpnb1, Eno1b, Actg1, Stra6,
Ssr3, Srsf7, Dek, Trpm1, Strbp, Rack1, Etl4, Eif4g1, Rtn3, Ubb, Grb10, Nucleolin, Csde1, Igf2, Eif2s3x, Ttc3, Pdia3, Lgr4, Oaz1, Tmsb10, Srsf5, Odc1, Hmgn1, Tubb5, Igfbp4,
Pdgfra, Cfl1, Nnat, Anp32a, Pcna, Pmel, Cx3cl1, Yap1, Hmgb1, Maz, Ptp4a2, Rpl23a, mt-Co1, Hba-a2, Eif1, Sema6a, Dhx15, Sf3b3, Gnai2, Hdlbp, Gnb1, Ftl1, Top2b, Rrm1, Rbbp4,
Rpl24, Zfp207, Maged1, Cdk4, Tsc22d1, Rplp0, Xpo1, Pgam1, Actb, Igf2r, H3f3b, Rpl10a, Ctnnb1, Clic1, Rad21, Rps11, Nono, Ddx39b, Pdia4, Ppib, Dynll1, Fkbp4, Anp32b, Caprin1, Col3a1,
Mab21l1, Chd7, Paip2, Pxdn, Rps4x, Nucks1, Plagl1, Ywhaz, Fscn1, Gm10182, Lman1, Map7, Vcp, Tgfb2, Top1, Cemip2, Tpt1-ps3, Mgarp, Gm15500, Ivns1abp, Tpm4, Anp32e, Rps29, Macroh2a1, Hnrnpa1,
Mest, Vcan, Jpt2, Rpl9, Col1a1, Hnrnpa0, Tardbp, Zfp219, Rpl14, Myh10, Gm21596, Sf3b1, Eif4a2, Marcks, mt-Co2, Cnn3, Calr, mt-Nd6, Hbb-bt, Calm1, Calu, Psip1, Hnrnpa3, Ccnd2, Chd4,
Hsp90b1, Rps6, Rps25, Rps17, Fat4, Srsf6, Fam168b, Sox11, Ddx5, Anxa1, Cdon, Gja8, Eif4a1, Vsx2, Nes, Atp5f1b, Dhx9, Parp1, Igfbp2, Slc25a3, Rpl7, Gtf2i, Rpl18, Khdrbs1, Rps20,
Smc4, Rps27, Syncrip, Raly, Fbn2, Srsf10, Rps19, Arf4, Marcksl1, Arf1, Rpl27a, Calm3, Rpl8, Srsf1, Slc2a1, Gm9794, Eif5a, Prpf8, Ubr5, Mex3a, Bclaf1, Uba52rt, mt-Cytb, Rps7-ps3, Cgnl1,
Rplp1, Rpl41, Hbb-bs, Luc7l3, Rpl18a, Hnrnpr, Ptms, Cpsf6, Hba-a1, Rps6-ps4, Canx, Hnrnpu, Rps13, Cdv3, G3bp1, Btg1, Eif3a, Rpl15, Hnrnpf, Rpl3, Tgfbr1, Hnrnpk, Atrx, Rps8, Golm1,
Gm10288, App, Gm28438, Smarcc1, Prpf4b, Numa1, Pabpc1, Mfge8, Rps3, Gpi1, Sall2, Aldh1a1, Tnpo1, Ppp3ca, Hspa8, Hnrnpm, Thrap3, Ppp1cb, Tpt1, Smarca5, Cbx5, Prmt1, Rps5, Nisch, Hsp90ab1,
Cdh2, H3f3a, Rai14, Rpl13, Agrn, Morf4l2, Dync1h1, Prrc2c, Hnrnpc, Gns, Rps15, Ckap4, Msi1, Glul, Csnk1a1, Nudt4, Rhoq, Ran, Rpl30, Fubp1, Hnrnpab, Ddah2, Nupr1, Hp1bp3, Eef1a1,
Ddr1, Flna, Zfp36l1, Spon1, Rpl26, mt-Atp6, Ywhaq, Col1a2, Ssrp1, Lmnb1, Ubc, Rps15a, Ccnd1, Rps14, Gm13394, Fus, Cbx3, Pax6, mt-Co3, Ptges3, Msi2, Psap, Nap1l1, Rpl31, Rps7,
Nedd4, Brd2, Fn1, Sf3b2, Rpl10, Paics, Ddb1, Hspg2, Sfrp2, Rps26, Tuba1b, Hmga1, Papola, Gm29216, U2af2, Slc3a2, Anapc5, Sparc, Laptm4a, Son, Matr3, Maf, Tkt, Qki, Slc38a6,
Serpinh1, Plxnb2, Slc25a5, Naca, Tenm4, Nav1, Hnrnpdl, Ogt, Tmsb4x, Hmga2, Sec61a1, Sub1, Rps10, Efna5, Pbx2, Vim, Stmn1, Smarca4, Rps12-ps3, Gnas, Gm7336, Rps28, Rplp2, Pcbp2, Rcc2,
Arl6ip1, Hnrnpd, Top2a, Ldha, Tia1, Rpl29, Atp5f1a, Rpl4, mt-Nd1, Ppp1cc, Prrc2a, Sema5a, Rpl36a, Eif4h, Tead2, Hsp90aa1, Polr2m, Morf4l1, Tmpo, Hspa5, Rhoa, Rpsa, Hnrnpl, Bzw1, Ube2d3,
Ywhab, Lamb1, Prdx2, Ctdsp2, Rpl10-ps3, Igfbp5, Ybx1, Myh9, Nopchap1, Cnbp, Mab21l2, Eef2, Tmed2, P4hb, Rps12, Arhgdia, Srsf2, Btf3, Rpl17, Pebp1, Cltc, Sumo2, Rps23-ps1, Rps2, Cadm1,
Rps18, Tm9sf3, Pfn1, Ganab, Rps24, Dkk3, Smarce1, Ppia, Serf2, Scube3, Sfpq, Tra2b, Gapdh, Npm1, Rcn1, Gja1, Rps3a1, Nasp, Slc7a8, Hmgb3, Fstl1, Col9a1, Ewsr1, Eef1b2, Rpl7a,
Lars2, Igf2bp1, Cd164, Gm10275, Hnrnpa2b1, Atp1a1, Rbm39, Rpl35a, Ddx3x, Pkm, Usp22, Nt5dc2, Tuba1a, Serbp1, H2az1, Ptprs, Gm7536, Map1b, P3h2, Huwe1, Eno1, Zwint, Rpl23, Ssb, Cnot6,
Mki67, mt-Nd5, Uhrf1, Srsf11, Srsf3, Chtop, Set, Fat1, Eif4g2, Atp1b3, Eef1g, Efnb2, Calm2, mt-Nd4, Rpl32, Trim28, Rpl22, Ppp2ca, Rps16, Mdk, Lrp1, Fgf15

Down-regulated or lower (497):
Zfp365, Gja3, Adamts18, S100a4, Cap2, Snap91, Dnajb2, Dync2h1, Nap1l4, Cabp5, Tmbim1, Fam131a, Pkd1l1, Memo1, Ngef, Magi2, Idi1, Rnaset2b, Cyfip2, Prx, Dbnl, Ptger1, Lim2, Ogfod1, B3gnt5,
Qpct, Gm14419, Gm14326, Ndrg1, Prkaa2, Cpne7, Slc46a3, Unc13c, Aldh1a7, Tbc1d22a, Dner, Tmem179, Tmem252, Mafa, Cotl1, Gas7, Adamts17, Espn, Apba1, Trim8, Zfp385a, Sqor, Gstp1, Gm14305, Entpd1,
Krcc1, Gss, Rgs8, Elovl6, Stk39, Clgn, Rab3b, Ggct, Ppp1r16b, Gpx1, Gm6563, Lgi2, Cbfa2t2, Rps26-ps1, Gls2, H2ac19, Jazf1, Gas6, Lfng, Crygb, Thsd4, Crygf, Tmprss11e, Ell2, Cyyr1,
Fads3, Cdkn1c, Vwa5a, Caprin2, Hacd4, Sec14l5, Arvcf, Bfsp2, Hbb-bh1, Nabp1, Myo18b, Bmper, Cryaa, Pkn1, Sccpdh, Adamtsl4, Gm13370, Drd4, Dytn, Ints6l, St6galnac5, Gm7816, Nlrc5, Cryga, Cttnbp2,
Faim2, Gm14308, Scnn1b, Ass1, Insig1, Slc16a12, Map6, Dgkg, Cend1, Kcnq4, Nav2, H2bc6, Ogn, Spart, Birc7, Tmem170b, Atp8a1, Btbd17, Gm4204, Orai2, Hsf4, Pld1, Sptbn1, Rnaset2a, Hfe,
Smim45, Gm14295, Ttc12, Cnih2, Cpeb4, Htatip2, Ipo5, Tmlhe, Mthfd1l, Tmcc3, S1pr5, Tdrd9, Adam10, Lrrtm2, Slc24a4, St18, Plec, Lif, Me1, Lingo3, Gpm6b, Itpk1, Arhgap24, Rbp3, Pde2a,
Ap2a1, Mtmr7, Map9, Gm28845, Tubb2a, Pip5kl1, Mboat1, Megf9, Otud7b, Sntb1, Clxn, Tsc2, Abi2, Paqr7, Rpl30-ps9, Cyrib, Vit, Pnpla6, Crybb3, Serpind1, Dnmbp, Nr1i3, Arhgef28, Sorbs1, Itga6,
Pgam2, Zmat4, Grik3, Plaat3, Sdk2, Metrnl, Pdlim1, Azin2, Lrtm1, Lin7a, Adam9, Rcan2, Syt5, Pstpip2, Clu, Cpeb3, Slit3, Nacc2, Lss, Cryge, Kcnh1, Lrrc17, Rexo2, Enpp4, Ssx2ip,
Tent5c, Lenep, Il1rap, Slc7a5, Sec14l1, Spag5, Gpr19, Spry3, Gcg, Mob3b, Abtb2, Cyp7b1, Trpc6, Hsd17b7, Pmp22, Mid1, Sardh, H2-T7, Spta1, Mapk8ip1, Nhsl3, Cbx3-ps6, Ifi203, Itga2, Gpr160,
Bmal2, Cpeb1, Fam89a, Ank2, Arfgef3, Wnt7a, Ipo8, Kcnj12, Nedd4l, Poln, Rasl11b, Dync1i1, Pon2, Tnfrsf23, Cryba2, Ncoa7, Spire1, H3c14, Mocs2, Sfrp1, Dst, Col4a1, Mtmr3, Add2, Nudt22,
Gm10240, Plekhs1, Stat1, Hbs1l, Pgm5, Vldlr, Ubl7, Nrxn3, Nyap1, Osbpl11, Setd7, GM20425, Stac2, Cd55, Tnrc6b, Nol3, Med12l, Epn3, Cdkn2b, Spink13, Ctnna2, Sdk1, Tob1, Timp3, Tdrkh,
Cela1, Snx18, Nrcam, Hopx, Kat2b, Timp4, Crygc, Lmln, Nkain2, Lyzl4, Slc19a3, Dcaf6, Dnah11, Abcc8, Pdxk-ps, Gadd45g, Kcnab2, Spsb1, Tubb6, Tmem9b, Osgin2, Reep1, Gadd45b, Fzd3, Macir,
Map6d1, Prkab2, Pbx4, Rilpl1, Ace, Hk2, Mettl22, Fgfrl1, Scd2, Cald1, Myo7b, Erich5, Sptan1, Trim9, Hebp2, Casp7, Dpf3, Dmtn, Plcb1, Aldh7a1, Stambpl1, Col4a2, Gls, Crygs, Kcnma1,
Gsn, Crygd, Csmd2, Reep2, Zfp982, Gck, Pkp2, Cdkl2, Spryd7, Kcnj11, Blvra, Cpeb2, Gprc5b, Herc4, Fn3krp, Scamp5, Fktn, Cog2, Adra2a, Zbtb7b, Pakap, Lnpk, Ndrg4, Snrpn, Prickle1,
Itga9, H2bc4, Ptpru, Rapgef5, Gstp2, Fgfr3, Lctl, Pygm, Fibin, Epb41l4a, Lyrm1, Nipal3, Kif26b, Scgn, Ccdc9b, Pcsk6, Arhgdig, Grifin, Rspo1, Id2, Akap14, Smco3, Cyb5r2, Bfsp1, Rnf123,
Optn, Tom1, Rnf180, Peli1, Igsf9, Hectd1, Frmd3, Dnase2b, Fam229b, Rnf19b, Rufy3, Usp2, Bhmt2, BC049715, Slain1, Capn3, Bco1, Tdrd7, Emilin2, Cars1, Rnf113a1, Rsph10b, H3c15, Celsr1, Rhot1,
Myo5a, Ppip5k2, Mapk10, Drc8, Apoo-ps, Slc7a2, Aldoc, Sptb, Cryba4, Eno3, Myh7b, Gpr137b, Scn11a, Tmem40, Gabrg3, Wnt7b, Riok3, Osbp2, Ptgfr, Arhgap31, GM42419, R3hdml, Fgfbp3, Slc24a2,
Naaa, Gje1, Hba-x, Ermap, Lsamp, Pappa, Prkca, Pgk1-rs7, H2ac18, Cpt2, Mturn, Klhl5, Pla2g7, Nexn, Gm28661, Atp6-ps, Gm6750, Uchl1, Gabarapl1, Dhx32, Zfp185, Rtkn2, Dock5, Synm, Metap1,
Tex2, Sowaha, Hspb3, Crybb1, Wnt5b, Trim67, Hlcs, C2cd2l, Mip, Inf2, H2ac25, Aox4, Specc1, Crygn, Iqsec1, Arid3b, Pclo, Gm14418, Mtnr1a, Kif1a, Tln2, Shc4, Prkag2, Bpnt1, Dop1b,
Arid3a, Mypn, Snx22, Zbtb8b, Mafg, Trim17, Gm9892, Rps6ka2, Chrng, Zfyve21, Npr1, Syn2, Cryba1, Akr1b8, Cul3, Tjp1, Stat5a, Atosb, Cd24a, Mllt11, Tmod1, Tppp3, Mecr

Study: GSE69940
